Organism: Homo sapiens
Source: Harmonizome dataset NIBR DRUG-seq U2OS MoA Box Gene Expression Profiles
Set type: drug perturbation
Association: gene-drug perturbation associations by differential expression of gene following drug perturbation
Measurement: gene expression by RNA-seq

Increased expression (7):
- HSP90AA1 (heat shock protein 90 alpha family class A member 1)
- URGCP-MRPS24 (URGCP-MRPS24 readthrough)
- RNF181 (ring finger protein 181)
- ATP5MC1 (ATP synthase membrane subunit c locus 1)
- TMEM258 (transmembrane protein 258)
- CDC20 (cell division cycle 20)
- SLC26A1 (solute carrier family 26 member 1)

Decreased expression (4):
TVP23C-CDRT4, STAM2, ORC4, NOMO1

Gene set: BB-27-MC77_0.1uM
Dose=0.1uM (Novartis)
